Organism: Homo sapiens
Source: Enrichr library LINCS L1000 Chem Pert
Set type: genes differentially expressed after treatment with a drug or compound
Resource: https://clue.io/

Up-regulated or higher (74):
ACOT7, ACSBG1, AGER, AMHR2, AP2B1, APOE, ARL4A, ARMC6, ARPC2, ASAP3, ASB4, CA3, CA4, CAPZA2, CASC3, CCDC177, CCDC25, CCHCR1, CD4, CD86, CEP83, CFLAR, CLDND1, CNOT1, CNOT4,
CNPPD1, CYLD, DGCR6L, DUSP22, EEF1D, EI24, ELAVL2, ELOVL6, ENC1, EPRS1, FASTKD2, FBLN1, FBXO24, FMO3, FOXC2, GAA, GDF10, GNL3L, HDAC6, HEXB, HLF, HLTF, HRC, HRH3, IGHM,
IL12A, IL21R, LOXL1, MOG, NOL3, NOP14-AS1, NOSIP, NR1H2, P2RY13, P4HTM, PPP2R3C, RASGRF1, RELB, RPA1, RPAIN, STAC, STXBP1, TATDN2, TBC1D1, TP53, UBQLN2, UBR7, WSB1, ZSCAN32

Down-regulated or lower (111):
- ARMC8 (armadillo repeat containing 8)
- COL4A6 (collagen type IV alpha 6 chain)
- ACOT13 (acyl-CoA thioesterase 13)
- ASB1 (ankyrin repeat and SOCS box containing 1)
- C2CD2 (C2 calcium dependent domain containing 2)
- PSME2 (proteasome activator subunit 2)
- SNHG20 (small nucleolar RNA host gene 20)
- PLEKHH3 (pleckstrin homology, MyTH4 and FERM domain containing H3)
- GNB3 (G protein subunit beta 3)
- ATP6V1D (ATPase H+ transporting V1 subunit D)
- APPBP2 (amyloid beta precursor protein binding protein 2)
- BCAP29 (B cell receptor associated protein 29)
- GPRASP3 (G protein-coupled receptor associated sorting protein family member 3)
- RPN1 (ribophorin I)
- CENPA (centromere protein A)
- FUBP1 (far upstream element binding protein 1)
- PRY (PTPN13 like Y-linked)
- ASB8 (ankyrin repeat and SOCS box containing 8)
- PAFAH1B3 (platelet activating factor acetylhydrolase 1b catalytic subunit 3)
- BAHD1 (bromo adjacent homology domain containing 1)
- GABRA5 (gamma-aminobutyric acid type A receptor subunit alpha5)
- KCNQ2 (potassium voltage-gated channel subfamily Q member 2)
- FOLH1 (folate hydrolase 1)
- GORASP2 (golgi reassembly stacking protein 2)
- ADAMTS7 (ADAM metallopeptidase with thrombospondin type 1 motif 7)
- ANXA5 (annexin A5)
- KAT7 (lysine acetyltransferase 7)
- ARHGDIB (Rho GDP dissociation inhibitor beta)
- RARB (retinoic acid receptor beta)
- GNAS (GNAS complex locus)
- BTN3A1 (butyrophilin subfamily 3 member A1)
- CREB1 (cAMP responsive element binding protein 1)
- COA1 (cytochrome c oxidase assembly factor 1)
- ANKRD27 (ankyrin repeat domain 27)
- STAT5B (signal transducer and activator of transcription 5B)
- KHDRBS3 (KH RNA binding domain containing, signal transduction associated 3)
- KHDC4 (KH domain containing 4, pre-mRNA splicing factor)
- MAP3K3 (mitogen-activated protein kinase kinase kinase 3)
- CNTLN (centlein)
- EED (embryonic ectoderm development)
- DEGS1 (delta 4-desaturase, sphingolipid 1)
- ANKRD36BP2 (ankyrin repeat domain 36B pseudogene 2)
- ACTB (actin beta)
- EGFR (epidermal growth factor receptor)
- CNIH1 (cornichon family member 1)
- NENF (neudesin neurotrophic factor)
- CHML (CHM like Rab escort protein)
- AMIGO2 (adhesion molecule with Ig like domain 2)
- CALU (calumenin)
- IL27RA (interleukin 27 receptor subunit alpha)
- NR0B1 (nuclear receptor subfamily 0 group B member 1)
- DBN1 (drebrin 1)
- DAXX (death domain associated protein)
- LAGE3 (L antigen family member 3)
- ITPR1 (inositol 1,4,5-trisphosphate receptor type 1)
- ST3GAL6 (ST3 beta-galactoside alpha-2,3-sialyltransferase 6)
- TFDP1 (transcription factor Dp-1)
- DUSP3 (dual specificity phosphatase 3)
- ZNF862 (zinc finger protein 862)
- TIMM17B (translocase of inner mitochondrial membrane 17B)
- CES3 (carboxylesterase 3)
- CD86 (CD86 molecule)
- HROB (homologous recombination factor with OB-fold)
- LHFPL6 (LHFPL tetraspan subfamily member 6)
- COL5A1 (collagen type V alpha 1 chain)
- CPA2 (carboxypeptidase A2)
- AGRN (agrin)
- CDC16 (cell division cycle 16)
- BAD (BCL2 associated agonist of cell death)
- CD47 (CD47 molecule)
- FERMT2 (FERM domain containing kindlin 2)
- PNLIPRP2 (pancreatic lipase related protein 2 (gene/pseudogene))
- AJAP1 (adherens junctions associated protein 1)
- MIS18A (MIS18 kinetochore protein A)
- CUL9 (cullin 9)
- EPAS1 (endothelial PAS domain protein 1)
- EIF1AX (eukaryotic translation initiation factor 1A X-linked)
- AP2S1 (adaptor related protein complex 2 subunit sigma 1)
- GABRG2 (gamma-aminobutyric acid type A receptor subunit gamma2)
- JMJD6 (jumonji domain containing 6, arginine demethylase and lysine hydroxylase)
- CNMD (chondromodulin)
- ARSL (arylsulfatase L)
- NR0B2 (nuclear receptor subfamily 0 group B member 2)
- LSR (lipolysis stimulated lipoprotein receptor)
- WASF3 (WASP family member 3)
- BABAM2 (BRISC and BRCA1 A complex member 2)
- CDKL5 (cyclin dependent kinase like 5)
- PTPN21 (protein tyrosine phosphatase non-receptor type 21)
- ELMO1 (engulfment and cell motility 1)
- ADAM5 (ADAM metallopeptidase domain 5 (pseudogene))
- IKBKE (inhibitor of nuclear factor kappa B kinase subunit epsilon)
- APAF1 (apoptotic peptidase activating factor 1)
- IDH3G (isocitrate dehydrogenase (NAD(+)) 3 non-catalytic subunit gamma)
- FMO2 (flavin containing dimethylaniline monoxygenase 2)
- H2AC8 (H2A clustered histone 8)
- DGCR5 (DiGeorge syndrome critical region gene 5)
- ALDH18A1 (aldehyde dehydrogenase 18 family member A1)
- GJB5 (gap junction protein beta 5)
- ZC2HC1C (zinc finger C2HC-type containing 1C)
- GUCY1A2 (guanylate cyclase 1 soluble subunit alpha 2)
- GK (glycerol kinase)
- AQP1 (aquaporin 1 (Colton blood group))
- MYL9 (myosin light chain 9)
- FAM234B (family with sequence similarity 234 member B)
- GFI1B (growth factor independent 1B transcriptional repressor)
- EFCAB11 (EF-hand calcium binding domain 11)
- PMAIP1 (phorbol-12-myristate-13-acetate-induced protein 1)
- GPATCH3 (G-patch domain containing 3)
- COX7C (cytochrome c oxidase subunit 7C)
- CYP2D6 (cytochrome P450 family 2 subfamily D member 6 (gene/pseudogene))
- ATP5MJ (ATP synthase membrane subunit j)

Set: CPC006 A549 24H-BRD-A36630025-0.35
